# CPC004 HCC515 24H-chlorpromazine-10.0

Organism: Homo sapiens
Source: Enrichr library LINCS L1000 Chem Pert
Set type: genes differentially expressed after treatment with a drug or compound
Resource: https://clue.io/

Up-regulated or higher (92):
- ABL1 (ABL proto-oncogene 1, non-receptor tyrosine kinase)
- ABR (ABR activator of RhoGEF and GTPase)
- ADCY9 (adenylate cyclase 9)
- ALMS1 (ALMS1 centrosome and basal body associated protein)
- ALOX5AP (arachidonate 5-lipoxygenase activating protein)
- ARHGAP28 (Rho GTPase activating protein 28)
- ATP6V0E1 (ATPase H+ transporting V0 subunit e1)
- BATF (basic leucine zipper ATF-like transcription factor)
- BMP3 (bone morphogenetic protein 3)
- BTBD2 (BTB domain containing 2)
- BTF3P11 (basic transcription factor 3 pseudogene 11)
- C1QB (complement C1q B chain)
- C2orf68 (chromosome 2 open reading frame 68)
- C5 (complement C5)
- CA12 (carbonic anhydrase 12)
- CACNA1D (calcium voltage-gated channel subunit alpha1 D)
- CACYBP (calcyclin binding protein)
- CBFA2T2 (CBFA2/RUNX1 partner transcriptional co-repressor 2)
- CBLL1 (Cbl proto-oncogene like 1)
- CCL25 (C-C motif chemokine ligand 25)
- CCNC (cyclin C)
- CD81 (CD81 molecule)
- CDH3 (cadherin 3)
- CDK2 (cyclin dependent kinase 2)
- CDK6 (cyclin dependent kinase 6)
- CEP76 (centrosomal protein 76)
- CFAP45 (cilia and flagella associated protein 45)
- CHRDL1 (chordin like 1)
- CIZ1 (CDKN1A interacting zinc finger protein 1)
- CLASP2 (cytoplasmic linker associated protein 2)
- CLPX (caseinolytic mitochondrial matrix peptidase chaperone subunit X)
- CLTA (clathrin light chain A)
- CORT (cortistatin)
- CR2 (complement C3d receptor 2)
- DLEC1 (DLEC1 cilia and flagella associated protein)
- DLGAP1 (DLG associated protein 1)
- DLGAP4 (DLG associated protein 4)
- DNAJC9 (DnaJ heat shock protein family (Hsp40) member C9)
- DPM2 (dolichyl-phosphate mannosyltransferase subunit 2, regulatory)
- DR1 (down-regulator of transcription 1)
- DSG2 (desmoglein 2)
- DTL (denticleless E3 ubiquitin protein ligase adapter)
- DUSP3 (dual specificity phosphatase 3)
- EI24 (EI24 autophagy associated transmembrane protein)
- ELP4 (elongator acetyltransferase complex subunit 4)
- EP400 (E1A binding protein p400)
- FAM184A (family with sequence similarity 184 member A)
- FBN1 (fibrillin 1)
- FBXO11 (F-box protein 11)
- FN1 (fibronectin 1)
- FRS2 (fibroblast growth factor receptor substrate 2)
- GHR (growth hormone receptor)
- GMNN (geminin DNA replication inhibitor)
- GNAI3 (G protein subunit alpha i3)
- GNB5 (G protein subunit beta 5)
- GPR12 (G protein-coupled receptor 12)
- GRM4 (glutamate metabotropic receptor 4)
- HLTF (helicase like transcription factor)
- HUS1 (HUS1 checkpoint clamp component)
- IDUA (alpha-L-iduronidase)
- IGHM (immunoglobulin heavy constant mu)
- ITGA8 (integrin subunit alpha 8)
- ITGB5 (integrin subunit beta 5)
- ITPR2 (inositol 1,4,5-trisphosphate receptor type 2)
- ITSN1 (intersectin 1)
- KIRREL1 (kirre like nephrin family adhesion molecule 1)
- LONP2 (lon peptidase 2, peroxisomal)
- MSX1 (msh homeobox 1)
- MTCL2 (microtubule crosslinking factor 2)
- NAXD (NAD(P)HX dehydratase)
- NOTCH1 (notch receptor 1)
- NQO2 (N-ribosyldihydronicotinamide:quinone dehydrogenase 2)
- NRF1 (nuclear respiratory factor 1)
- OR10J1 (olfactory receptor family 10 subfamily J member 1)
- OXCT1 (3-oxoacid CoA-transferase 1)
- PAIP1 (poly(A) binding protein interacting protein 1)
- PCNX4 (pecanex 4)
- PDK3 (pyruvate dehydrogenase kinase 3)
- PIK3R3 (phosphoinositide-3-kinase regulatory subunit 3)
- PPP2R5D (protein phosphatase 2 regulatory subunit B'delta)
- PROS1 (protein S)
- PTK2B (protein tyrosine kinase 2 beta)
- RAB11A (RAB11A, member RAS oncogene family)
- RPN1 (ribophorin I)
- SCCPDH (saccharopine dehydrogenase (putative))
- SMC1A (structural maintenance of chromosomes 1A)
- ST6GAL1 (ST6 beta-galactoside alpha-2,6-sialyltransferase 1)
- STK10 (serine/threonine kinase 10)
- TFDP1 (transcription factor Dp-1)
- TRIM13 (tripartite motif containing 13)
- TRIM2 (tripartite motif containing 2)
- ZSCAN32 (zinc finger and SCAN domain containing 32)

Down-regulated or lower (52):
- ACO2 (aconitase 2)
- ACTB (actin beta)
- ADCK2 (aarF domain containing kinase 2)
- ADGRE3 (adhesion G protein-coupled receptor E3)
- AKT1 (AKT serine/threonine kinase 1)
- AMD1 (adenosylmethionine decarboxylase 1)
- APOA1 (apolipoprotein A1)
- APRT (adenine phosphoribosyltransferase)
- ARHGAP1 (Rho GTPase activating protein 1)
- ARL1 (ARF like GTPase 1)
- ASPH (aspartate beta-hydroxylase)
- ATP6V1D (ATPase H+ transporting V1 subunit D)
- ATP8B4 (ATPase phospholipid transporting 8B4 (putative))
- BHMT2 (betaine--homocysteine S-methyltransferase 2)
- BICD2 (BICD cargo adaptor 2)
- CALU (calumenin)
- CCND2 (cyclin D2)
- CCND3 (cyclin D3)
- CDKN2D (cyclin dependent kinase inhibitor 2D)
- CES3 (carboxylesterase 3)
- CHD8 (chromodomain helicase DNA binding protein 8)
- CLOCK (clock circadian regulator)
- CNOT4 (CCR4-NOT transcription complex subunit 4)
- COCH (cochlin)
- COL11A1 (collagen type XI alpha 1 chain)
- CORO1A (coronin 1A)
- CSGALNACT2 (chondroitin sulfate N-acetylgalactosaminyltransferase 2)
- DNPH1 (2'-deoxynucleoside 5'-phosphate N-hydrolase 1)
- DTNA (dystrobrevin alpha)
- DUSP3 (dual specificity phosphatase 3)
- EED (embryonic ectoderm development)
- ENPP4 (ectonucleotide pyrophosphatase/phosphodiesterase 4)
- FOLH1 (folate hydrolase 1)
- GABRG2 (gamma-aminobutyric acid type A receptor subunit gamma2)
- GNA15 (G protein subunit alpha 15)
- GTPBP4 (GTP binding protein 4)
- GUCY1A2 (guanylate cyclase 1 soluble subunit alpha 2)
- GYG2 (glycogenin 2)
- HAVCR1 (hepatitis A virus cellular receptor 1)
- LAGE3 (L antigen family member 3)
- LSR (lipolysis stimulated lipoprotein receptor)
- MOCS2 (molybdenum cofactor synthesis 2)
- NOX4 (NADPH oxidase 4)
- NR2E3 (nuclear receptor subfamily 2 group E member 3)
- PDE4DIP (phosphodiesterase 4D interacting protein)
- POU3F2 (POU class 3 homeobox 2)
- PPWD1 (peptidylprolyl isomerase domain and WD repeat containing 1)
- PVR (PVR cell adhesion molecule)
- PYY (peptide YY)
- RAI14 (retinoic acid induced 14)
- TCF20 (transcription factor 20)
- TNIP1 (TNFAIP3 interacting protein 1)
